Organism: Homo sapiens
Source: Enrichr library LINCS L1000 Chem Pert
Set type: genes differentially expressed after treatment with a drug or compound
Resource: https://clue.io/

Up-regulated or higher (68):
ACTL7A, ADH5, AICDA, AKR1A1, ALDH9A1, ANK2, ARHGAP19, ARHGAP22, ARHGEF18, ASPH, ASPN, ATOX1, ATP1B1, ATP6V0B, BMP15, CA3, CCDC30, CDHR1, CEP76, COL4A3, COPS7B, COPS8, CTTN, DICER1, DR1,
EDA, ERLIN1, FBXO11, FOXC2, FPGS, HHEX, IGHM, ITIH4, KAZN, KIAA0753, KLF9, KNL1, LMO4, MELK, NPR1, PPAN, PRKCH, PRLH, PRX, PTGES, PTK2B, RAB14, RAB2A, RETREG2, SLC1A4,
SLC27A3, SLC66A2, SPAG1, SRC, TJAP1, WFDC8, XK, ZNF783, ZNF787, ZNF79, ZNF821, ZNHIT2, ZNHIT3, ZNHIT6, ZSCAN12, ZSCAN16, ZYX, ZZEF1

Down-regulated or lower (38):
ABCA1, ABCG1, ACSBG1, ADGRE5, AKTIP, AP1M2, ARHGAP25, ATP6V0C, ATXN10, BCAT1, BCLAF1, CCND3, CENPS, CEP135, CHD7, CHI3L1, COG7, CRCT1, DOCK9, DUSP4, ETF1, F11R, FCGR2C, FEV, FNDC3A,
GATA3, HHLA1, IRF5, KIAA0509, MTERF3, NABP1, PIN1, PYGL, QTMAN, TMEM109, TNFRSF25, UBE2J1, XBP1

Gene list: CPC006 NCIH2073 6H-bo2 (inhibits rad51)-40.0
